RANGAP1
Homo sapiens, CM4AI KOLF21J CRISPRi Gene Perturbation Atlas, Harmonizome

Up-regulated genes (313):
ABCC8 ABLIM3 ACKR3 ADAM12 ADGRB1 ALDH1L1 AMER3 AMIGO2 AMY2B ANXA7 ARAP2 ARGFX ASB9 ATP10D ATP6V0A4 ATP6V1C2 ATXN7L2 B3GNT3 BATF2 BEST1 BMP8B BTBD6 C14orf93 C16orf86 C19orf38
C1orf146 C8orf76 CA2 CALCA CAMK2A CARD18 CARMIL2 CARMIL3 CBLN3 CCDC166 CCDC184 CCDC78 CD248 CD300A CD48 CD70 CD82 CDC26 CDC42EP1 CDH6 CDH7 CEACAM1 CFAP141 CHL1 CHMP4C
CHP2 CHRNA10 CHRNA5 CKLF CLDN1 CLDN20 CLIP4 CLRN1 CMTR2 CNNM1 CNR2 CNTNAP3C COL12A1 COL5A3 COL8A2 COPS9 CRACDL CRIP1 CRX CRYBB1 CSDC2 CSMD3 CSPG4 CTRL CUL1
CUL2 CXCL3 CYP1B1 CYTH4 DCAF12L2 DHFR2 DIPK1C DKC1 DKKL1 DNAI1 DOLK DRICH1 EEIG1 EGFLAM EML1 EML3 ERN2 ERVFRD-1 ETFDH EXOC3L1 EXOC3L2 F13A1 F2 FAM186B FBXO15
FCSK FIMP1 FIZ1 FOXL1 FOXL2 FOXL2NB FOXO3B FRMPD1 FRMPD4 FURIN FYB2 GALNT16 GGN GIPR GJA4 GJB7 GLI4 GLT8D2 GOLGA6C GOLGA6D GPNMB GPR108 GPR146 GPR35 GPRC6A
GREP1 GSG1 GSTA1 H2AC11 H2BC21 HAP1 HAVCR1 HCRTR2 HDAC10 HIC1 HIGD2A HINT3 HIPK3 HIPK4 HOGA1 HPX HSF5 HSPA12A HSPBAP1 HTRA3 IER5 IL23A IL2RG IL4I1 INCA1
INSC INSIG2 INSL6 IPO9 IRF7 ITGB1BP2 IZUMO3 JSRP1 JUN KATNBL1 KCNC1 KCNJ12 KLHL31 LCAT LEKR1 LGI2 LOC102724877 LRFN3 LRRC63 LRRTM3 LYNX1 LYST MAF1 MAP1LC3C MAP4K1
MARCHF11 MBLAC1 MGAM MICOS10-NBL1 MILR1 MINAR1 MNMIP1 MOG MPP3 MSH4 MST1R MUC19 MYADML2 MYCT1 MYH15 MYO1G NDUFAF3 NEIL2 NFKBIE NKD1 NKD2 NOA1 NPIPB12 NR4A3 NRTN
NT5E OAS3 OVOL3 P2RY11 PARD6A PATE4 PAX6 PCDH19 PCDHA2 PCDHGC3 PDE1A PDE1B PDE6G PENK PHYHIP PIGT PIGZ PIH1D1 PIK3C2A PLA2G4B PLB1 POLR3C PPP1R3D PRAM1 PRCD
PRDM7 PRKG2 PROB1 PRSS51 PRSS53 PSMD10 PTPRQ PYDC1 PYY QSOX1 RAD23B RBM38 RBP2 RCSD1 RGCC RIN1 RIPK4 RITA1 RPAP2 RPS6KB1 SATL1 SCAI SCIN SCN1B SCRG1
SELENBP1 SELENOH SELENOO SEMA3G SHE SIGLEC11 SKOR1 SLC12A5 SLC17A7 SLC18A2 SLC25A52 SLC38A8 SLC6A3 SLCO1C1 SLCO2B1 SLITRK1 SLITRK4 SOCS3 SPATA31G1 SPATS1 SPMAP2L SPMIP6 SSC5D SSRP1 ST6GALNAC3
ST8SIA1 STAB2 STK10 STRC SUGCT SULT1A3 SULT6B1 SVOP SYNM SYT10 TBXA2R TEF TEKTL1 TFPI TMEM139 TMEM151A TMEM167A TMEM217 TMEM81 TMPRSS11F TRIM17 TRIM47 TRPM3 TSEN34 TSPYL5
UNC5A USP2 WNK4 WNT5B XG ZBTB12 ZBTB49 ZNF268 ZNF641 ZNF713 ZNF77 ZNRD2 ZSCAN22
